Gene list: CPC014 MCF7 24H-wortmannin-10.0
Species: Homo sapiens
Database: Enrichr library LINCS L1000 Chem Pert
Set type: genes differentially expressed after treatment with a drug or compound
Resource: https://clue.io/

Up-regulated or higher (57):
CYP4A11, FOXM1, BMP7, NVL, AKAP13, CLASP2, DAB2, NOP14-AS1, CRIPT, TP53, MLLT11, LHCGR, PDS5A, RASGRP2, NPHP4, HRC, COPZ1, HTRA2, EBP, DBP, ELP4, ACAA2, TAF1A, OXSM, GABPB1,
FRS2, CCR9, CLDND1, RAD50, BTN3A3, ATP2B2, CNOT6, PDLIM2, PPP1R17, CLEC4A, KCND3, DUSP22, ABCF2, DICER1, ADGRE5, ARID5B, PRG4, CEP164, PSMA7, ABCA1, ITGA2B, PLPBP, DIPK2B, H2BC8, EAF2,
GGCX, KIRREL1, FERMT2, EDA, COIL, ING1, ACTB

Down-regulated or lower (63):
CIC, ZC2HC1C, TFDP1, ABHD5, ALDH6A1, GFI1B, RAB11FIP2, AP3S2, ERLIN1, CCDC33, DICER1, CDKL5, HROB, ASS1, HYOU1, APBB2, BRD3, TMEM258, CLPP, BAD, CD86, DDX19A, AKR1C1, DTX3, C2CD2,
PTGER4, ACTB, GATA3, ARHGDIB, GRID2, ABRAXAS2, STXBP2, FKBP15, ANKRD2, MYL9, ADCK2, CD55, CD84, AMZ2, QTMAN, CDHR1, AOAH, CIB2, ADCY2, CHEK1, RPN1, CNTLN, CD7, ASPH, ATG4B,
CYB5B, CETN3, DTNB, ERG, FGFR2, ASRGL1, DNAJC4, STAT5B, CD2, LAGE3, APOOL, DAXX, ASB1
